Gene list: CPC013 A549 24H-c8273-10.0
Species: Homo sapiens
Database: Enrichr library LINCS L1000 Chem Pert
Set type: genes differentially expressed after treatment with a drug or compound
Resource: https://clue.io/

Up-regulated or higher (73):
- AAK1 (AP2 associated kinase 1)
- ABCA5 (ATP binding cassette subfamily A member 5)
- ABCA6 (ATP binding cassette subfamily A member 6)
- ADAP1 (ArfGAP with dual PH domains 1)
- AGL (amylo-alpha-1,6-glucosidase and 4-alpha-glucanotransferase)
- AK2 (adenylate kinase 2)
- ALDH1A3 (aldehyde dehydrogenase 1 family member A3)
- AOX1 (aldehyde oxidase 1)
- APOBR (apolipoprotein B receptor)
- AQP1 (aquaporin 1 (Colton blood group))
- ARHGEF10 (Rho guanine nucleotide exchange factor 10)
- ASCL1 (achaete-scute family bHLH transcription factor 1)
- ASCL3 (achaete-scute family bHLH transcription factor 3)
- ATF2 (activating transcription factor 2)
- ATN1 (atrophin 1)
- BET1 (Bet1 golgi vesicular membrane trafficking protein)
- C2 (complement C2)
- CASKIN2 (CASK interacting protein 2)
- CDC25B (cell division cycle 25B)
- CLASP2 (cytoplasmic linker associated protein 2)
- CLCNKB (chloride voltage-gated channel Kb)
- CREB1 (cAMP responsive element binding protein 1)
- CTAGE11P (CTAGE family member 11, pseudogene)
- CTSS (cathepsin S)
- CUL9 (cullin 9)
- CYP2E1 (cytochrome P450 family 2 subfamily E member 1)
- DACH1 (dachshund family transcription factor 1)
- DBI (diazepam binding inhibitor, acyl-CoA binding protein)
- DCAF6 (DDB1 and CUL4 associated factor 6)
- DDX4 (DEAD-box helicase 4)
- DNAH6 (dynein axonemal heavy chain 6)
- DNAJC22 (DnaJ heat shock protein family (Hsp40) member C22)
- DNTTIP2 (deoxynucleotidyltransferase terminal interacting protein 2)
- DPP3 (dipeptidyl peptidase 3)
- DPY19L2P2 (DPY19L2 pseudogene 2)
- EEF1D (eukaryotic translation elongation factor 1 delta)
- EIF1AX (eukaryotic translation initiation factor 1A X-linked)
- EIF4B (eukaryotic translation initiation factor 4B)
- ELP4 (elongator acetyltransferase complex subunit 4)
- EOLA1 (endothelium and lymphocyte associated ASCH domain 1)
- EPHA3 (EPH receptor A3)
- ESYT1 (extended synaptotagmin 1)
- ETAA1 (ETAA1 activator of ATR kinase)
- FBXO11 (F-box protein 11)
- FFAR2 (free fatty acid receptor 2)
- FGA (fibrinogen alpha chain)
- FRS2 (fibroblast growth factor receptor substrate 2)
- HADHA (hydroxyacyl-CoA dehydrogenase trifunctional multienzyme complex subunit alpha)
- HLTF (helicase like transcription factor)
- ID2 (inhibitor of DNA binding 2)
- ID4 (inhibitor of DNA binding 4)
- IDH1 (isocitrate dehydrogenase (NADP(+)) 1)
- IFT74 (intraflagellar transport 74)
- JPT2 (Jupiter microtubule associated homolog 2)
- KBTBD11 (kelch repeat and BTB domain containing 11)
- KNOP1 (lysine rich nucleolar protein 1)
- KRT4 (keratin 4)
- L1CAM (L1 cell adhesion molecule)
- LINC00472 (long independently transcribed non-coding RNA 472)
- LMO4 (LIM domain only 4)
- MBNL1 (muscleblind like splicing regulator 1)
- MEST (mesoderm specific transcript)
- MLNR (motilin receptor)
- MRM2 (mitochondrial rRNA methyltransferase 2)
- NFATC4 (nuclear factor of activated T cells 4)
- NMT1 (N-myristoyltransferase 1)
- NOS3 (nitric oxide synthase 3)
- NPRL3 (NPR3 like, GATOR1 complex subunit)
- OASL (2'-5'-oligoadenylate synthetase like)
- RUSF1 (RUS family member 1)
- STK10 (serine/threonine kinase 10)
- STX1A (syntaxin 1A)
- USP14 (ubiquitin specific peptidase 14)

Down-regulated or lower (32):
- ACOX1 (acyl-CoA oxidase 1)
- AGRN (agrin)
- APBA1 (amyloid beta precursor protein binding family A member 1)
- ARIH1 (ariadne RBR E3 ubiquitin protein ligase 1)
- ARL4A (ARF like GTPase 4A)
- ATF4 (activating transcription factor 4)
- AURKA (aurora kinase A)
- BMP10 (bone morphogenetic protein 10)
- CES3 (carboxylesterase 3)
- CHEK1 (checkpoint kinase 1)
- CLDN15 (claudin 15)
- CNGB3 (cyclic nucleotide gated channel subunit beta 3)
- CNOT8 (CCR4-NOT transcription complex subunit 8)
- CYP51A1 (cytochrome P450 family 51 subfamily A member 1)
- DEGS1 (delta 4-desaturase, sphingolipid 1)
- DMWD (DM1 locus, WD repeat containing)
- EIF2B2 (eukaryotic translation initiation factor 2B subunit beta)
- EPOR (erythropoietin receptor)
- ERG (ETS transcription factor ERG)
- GABRQ (gamma-aminobutyric acid type A receptor subunit theta)
- GNAT1 (G protein subunit alpha transducin 1)
- GOSR2 (golgi SNAP receptor complex member 2)
- HK1 (hexokinase 1)
- IFI44L (interferon induced protein 44 like)
- IPO9 (importin 9)
- ITGB4 (integrin subunit beta 4)
- KRT10 (keratin 10)
- RAB4A (RAB4A, member RAS oncogene family)
- SLC14A2 (solute carrier family 14 member 2)
- STAT5B (signal transducer and activator of transcription 5B)
- TEAD3 (TEA domain transcription factor 3)
- YJU2 (YJU2 splicing factor homolog)
